Silenced gene: MAGT1
Species: Homo sapiens
Database: CM4AI KOLF21J CRISPRi Gene Perturbation Atlas, Harmonizome

Up-regulated genes (275):
HASPIN, MYO1H, PRKG2, PAGE2B, ETV7, PUS7L, GPR61, MMP14, SCAP, MISP, KCNN1, PTMS, CLBA1, CYP17A1, IL16, LTO1, TNS3, NOM1, ELANE, DNAJC5B, C11orf16, MAP1B, PLA2G4D, OR2AJ1, FMOD,
DNAAF8, PHOX2A, OR2AG1, ANKRD65, TMEM71, CPA2, NAGS, PDYN, C1QTNF9, PRM1, F2RL3, GPRASP3, NPPC, TCHHL1, HLA-DQA1, DPRX, SPATA22, CST7, UTS2R, RDH8, HAMP, TMPRSS11E, ARMC9, CHRDL2, ARMCX5-GPRASP2,
SSTR5, PTOV1, OTUD6B, ZNF10, EGF, MCCD1, MEI4, THAP10, TVP23C, C2orf66, CTAGE9, GGNBP2, CAPN9, PRPH, SLC10A6, CYP3A43, CCDC73, CYP4A22, SERPINC1, MPDU1, LGALS4, SPMIP3, ADGRG3, RNF227, LRPPRC,
REP15, KRT17, SLC17A3, CXorf49C, DDX53, SLC6A4, ZP3, IL23R, ISLR, ALDH3B1, AZIN1, CATIP, FAM9B, NXNL1, NLRP7, TTC22, GGTA1, GOLGA8T, ALS2, CD19, CFP, ROM1, TMEM161A, CLDN14, HMGCR,
KLHDC8B, MYEOV, FGD2, ANXA8, CLIP2, STC2, IRX1, NUGGC, PDZD9, RS1, HRH2, KCNA5, UBQLN3, CRYGN, MYF5, HSD17B13, UTS2B, BTC, SUN3, CAPSL, ZNF281, SPATA31H1, KLRF1, C2CD4D, MMP10,
BTN2A1, PLK5, APOBEC1, GJB4, SLC39A12, CKM, BIN2, CD163, PNLDC1, TFAM, LRRC15, COL4A2, ENDOV, ALDH3B2, ETV3L, LRP8, INSL6, PI16, TNFRSF6B, IL15, OR8H1, MS4A13, TLR3, CD28, NNMT,
ARID1A, KCNV1, DHH, H4C14, RHOXF2, RAPSN, OPRK1, LRRC31, EHD3, SLC7A13, KHK, STRIT1, TUBAL3, C1QTNF9B, CPSF4L, SPRN, SIGLEC11, MOV10L1, TMEM176A, GJB1, PDE7B, SRSF5, FAM180A, BACH1, ASCL5,
HAPLN2, CCDC24, UNC45B, TFEC, MED13, THEMIS, EMP1, MAMDC2, TMPRSS3, IDO1, DYDC1, NAP1L5, SFTPB, APOL4, MILR1, HIC1, WNT9B, CFDP1, AGR2, TAF9B, TM6SF2, MAG, CRYGA, TMEM236, ARL8B,
CELA1, WFDC9, NLRP3, PLCZ1, CMTM5, CLIC5, SLC6A1, CYSLTR1, LIMS3, GNAT3, LYZL1, ERFL, PSPC1, MC5R, STYXL2, STRBP, OR2B6, PLPP4, TM4SF20, ASB12, GSDMA, GBA2, HHATL, GJB3, CCR3,
TMEM79, ANAPC5, BRMS1L, MAPK11, PNMA6E, GSTT2, MTMR10, NDST4, CTSZ, CLEC2A, RPSA, SPDYE11, SMPX, ZNF683, UBXN4, SP6, POU3F2, PGA5, FABP7, SCNN1D, CASP5, SCN10A, ZNF648, ANXA1, C9,
ARMC7, TTC39A, GP5, IKZF3, KCNJ5, NDP, MAGEA2B, RUNX1, RAD54L2, CPN2, CPO, SLC17A6, SULT2A1, TTC9C, CHIT1, GMCL2, OCIAD1, SLC6A2, OR52E4, SPRR2F, IDH3A, TNFSF15, TAS2R10, LGALS12, ZDHHC14
